# methoxamine-6627

Organism: Homo sapiens
Source: Harmonizome dataset CMAP Signatures of Differentially Expressed Genes for Small Molecules
Set type: small molecule perturbation
Association: gene-small molecule associations by differential expression of gene following small molecule perturbation
Measurement: gene expression by microarray

Increased expression (97):
- A4GALT (alpha 1,4-galactosyltransferase (P1PK blood group))
- ADAM23 (ADAM metallopeptidase domain 23)
- AGTPBP1 (ATP/GTP binding carboxypeptidase 1)
- AKAP8L (A-kinase anchoring protein 8 like)
- ALDOB (aldolase, fructose-bisphosphate B)
- APBB2 (amyloid beta precursor protein binding family B member 2)
- ASAP3 (ArfGAP with SH3 domain, ankyrin repeat and PH domain 3)
- ATP1A2 (ATPase Na+/K+ transporting subunit alpha 2)
- ATP1A3 (ATPase Na+/K+ transporting subunit alpha 3)
- B3GAT1 (beta-1,3-glucuronyltransferase 1)
- BAIAP3 (BAI1 associated protein 3)
- C8B (complement C8 beta chain)
- CCDC181 (coiled-coil domain containing 181)
- CD22 (CD22 molecule)
- CD58 (CD58 molecule)
- CERS4 (ceramide synthase 4)
- CNGA1 (cyclic nucleotide gated channel subunit alpha 1)
- CNTFR (ciliary neurotrophic factor receptor)
- DGKE (diacylglycerol kinase epsilon)
- DNAAF1 (dynein axonemal assembly factor 1)
- DNASE1L3 (deoxyribonuclease 1L3)
- DOCK5 (dedicator of cytokinesis 5)
- DOK4 (docking protein 4)
- DUSP1 (dual specificity phosphatase 1)
- DYRK1A (dual specificity tyrosine phosphorylation regulated kinase 1A)
- EDNRA (endothelin receptor type A)
- ELOVL5 (ELOVL fatty acid elongase 5)
- EMC3 (ER membrane protein complex subunit 3)
- EMID1 (EMI domain containing 1)
- ERG28 (ergosterol biosynthesis 28 homolog)
- EXPH5 (exophilin 5)
- FGF1 (fibroblast growth factor 1)
- FGF18 (fibroblast growth factor 18)
- FGFR1 (fibroblast growth factor receptor 1)
- FRMPD1 (FERM and PDZ domain containing 1)
- GADD45GIP1 (GADD45G interacting protein 1)
- GNAO1 (G protein subunit alpha o1)
- GSPT1 (G1 to S phase transition 1)
- GZMK (granzyme K)
- HCRTR2 (hypocretin receptor 2)
- IDS (iduronate 2-sulfatase)
- IGL (immunoglobulin lambda locus)
- IL22 (interleukin 22)
- IL33R (interleukin 33 receptor)
- ITGB7 (integrin subunit beta 7)
- KCNAB2 (potassium voltage-gated channel subfamily A regulatory beta subunit 2)
- KCND3 (potassium voltage-gated channel subfamily D member 3)
- KLHL25 (kelch like family member 25)
- LEF1 (lymphoid enhancer binding factor 1)
- LILRB3 (leukocyte immunoglobulin like receptor B3)
- LILRP2 (leukocyte immunoglobulin-like receptor pseudogene 2)
- MAGEB2 (MAGE family member B2)
- MEAK7 (MTOR associated protein MEAK7)
- N4BP2L2-IT2 (N4BPL2 intronic transcript 2)
- NACAD (NAC alpha domain containing)
- NNAT (neuronatin)
- NTNG1 (netrin G1)
- OPRPN (opiorphin prepropeptide)
- PCDH1 (protocadherin 1)
- PIK3R3 (phosphoinositide-3-kinase regulatory subunit 3)
- PKD2L2 (polycystin 2 like 2, transient receptor potential cation channel)
- PLA2G1B (phospholipase A2 group IB)
- PLCH1 (phospholipase C eta 1)
- POU6F2 (POU class 6 homeobox 2)
- PPP2R2B (protein phosphatase 2 regulatory subunit Bbeta)
- PROX1 (prospero homeobox 1)
- PTPN18 (protein tyrosine phosphatase non-receptor type 18)
- RAB3B (RAB3B, member RAS oncogene family)
- REL (REL proto-oncogene, NF-kB subunit)
- RPL35A (ribosomal protein L35a)
- SBNO1 (strawberry notch homolog 1)
- SCN2B (sodium voltage-gated channel beta subunit 2)
- SLCO4C1 (solute carrier organic anion transporter family member 4C1)
- SMC1A (structural maintenance of chromosomes 1A)
- SMG7 (SMG7 nonsense mediated mRNA decay factor)
- SOS2 (SOS Ras/Rho guanine nucleotide exchange factor 2)
- ST3GAL2 (ST3 beta-galactoside alpha-2,3-sialyltransferase 2)
- STS (steroid sulfatase)
- TBX1 (T-box transcription factor 1)
- TCP10L (t-complex 10 like)
- TCP10L3 (t-complex 10 like 3 (pseudogene))
- TIMELESS (timeless circadian regulator)
- TMEFF1 (transmembrane protein with EGF like and two follistatin like domains 1)
- TRA (T cell receptor alpha locus)
- TRD (T cell receptor delta locus)
- TRMT9B (tRNA methyltransferase 9B (putative))
- UAP1L1 (UDP-N-acetylglucosamine pyrophosphorylase 1 like 1)
- UBE2B (ubiquitin conjugating enzyme E2 B)
- USP34 (ubiquitin specific peptidase 34)
- UTF1 (undifferentiated embryonic cell transcription factor 1)
- VPS50 (VPS50 subunit of EARP/GARPII complex)
- VWA5A (von Willebrand factor A domain containing 5A)
- WSB1 (WD repeat and SOCS box containing 1)
- WWP2 (WW domain containing E3 ubiquitin protein ligase 2)
- ZCCHC14 (zinc finger CCHC-type containing 14)
- ZNF480 (zinc finger protein 480)
- ZNF536 (zinc finger protein 536)

Decreased expression (100):
ACAD10, ACADS, ADTRP, ALDH1B1, ALKBH4, ANKZF1, ANXA2P1, ARHGDIB, ARMC6, AXIN1, BAHCC1, CA5BP1, CCNO, CENPT, CHML, CHMP6, CHST11, CLBA1, CNN2, CNNM1, CUZD1, CWF19L1, CXCL3, DDN, DEPTOR,
DNAJC3, F7, FAAP100, FSD1, GABBR1, H1-3, H4C5, HROB, IBA57, IFNA14, INPPL1, ITGB2, KIAA0319L, LIPG, MDM4, ME3, MNDA, MPP3, MRPS34, MTNAP1, MYO1F, NDUFAF5, NEUROD4, NFKBIL1, NME5,
NOTCH1, NPFFR1, OPA3, PAK6, PCOTH, PER3, PIK3R2, PLD3, PLEKHM2, PLEKHO1, PLXNB3, POLE, POLL, POLM, PPFIA4, PRB3, PSMB9, PTK7, R3HCC1L, RAC3, RAI2, RHOBTB2, RTL10, SH2B1, SIRAL2,
SIX3, SLC39A7, SLC9A1, SNAPC2, SPINK2, ST3GAL5, SYNPO, TAS2R10, THBS3, TMEM131L, TMEM209, TNFSF9, TRPM4, TUBA4B, TXK, ULBP2, VWA1, WDR18, WDR4, ZBTB22, ZFP30, ZNF141, ZNF428, ZNF639, ZNF768
